Organism: Mus musculus
Source: Enrichr library RummaGEO DrugPerturbations 2025
Set type: genes differentially expressed after treatment with a drug or compound
Resource: https://rummageo.com/

Up-regulated or higher (967):
Abcc3 Abcg1 Abcg5 Abcg8 Ablim1 Abr Acaa1a Ace Acot9 Actg1 Actr3 Acvrl1 Acyp2 Adam11 Adam17 Adam19 Adam8 Adamts10 Adamts12 Adamts15 Adamts2 Adamts4 Adamts5 Adamtsl1 Adamtsl2
Adap1 Adcy7 Adgrg2 Adgrv1 Aebp1 Aida Aif1 Ajuba Ak1 Akna Akt3 Alas1 Aldh18a1 Aldh3a1 Amz1 Ankrd1 Anln Ano6 Antxr1 Anxa1 Anxa2 Anxa5 Aox1 Ap1s1 Ap1s2
Apaf1 Apbb1ip APOBEC3H Aqp7 Areg Arhgap11a Arhgap15 Arhgap17 Arhgap19 Arhgap22 Arhgap25 Arhgap30 Arhgap44 Arhgap9 Arhgdia Arhgdib Arhgef2 Arl4c Arl6 Arl5c Arl6ip5 Armcx4 Arpc1b Arpc5 Arpp19
Arrb2 Art4 Atox1 Atp10a Atp8b2 Atp9a Atxn10 Aurkb Axl B4galt6 Basp1 Baz1a Bcl2l1 Bgn Bicc1 Bin2 Blvrb Bsg Btc Btk Bub1 C1qa C1qb C1qc C1qtnf2
C1qtnf5 C1qtnf6 C3ar1 C5ar1 Cacna2d1 Cacnb3 Capg Capn1 Capn6 Capns1 Capza1 Cc2d1b Ccdc120 Ccdc3 Ccdc80 Ccdc88b Ccl19 Ccl2 Ccna2 Ccnb1 Ccnd1 Ccr1 Ccr2 CCT8L2 Cd101
Cd14 Cd151 Cd180 Cd2 Cd207 Cd244a Cd300a Cd300lb Cd33 Cd44 Cd48 Cd52 Cd53 Cd5l Cd63 Cd68 Cd72 Cd74 Cd84 Cd86 Cd93 Cdc20 Cdc42se1 Cdc42se2 Cdca2
Cdca7l Cdca8 Cdk1 Cdkn1a Celf2 Cenps Cerk Cfl1 Cgref1 Chaf1a Chchd6 Chd1l Chd9 Chst11 Chsy1 Cidea Cidec Ciita Ckap2 Ckap2l Ckb Clcf1 Clec12a Clec5a Clec7a
Clic1 Clip2 Clspn Clstn3 Cmklr1 Cmpk1 Cmtm3 Cmtm7 Cnn2 Coch Col12a1 Col14a1 Col16a1 Col1a1 Col1a2 Col3a1 Col4a1 Col4a2 Col5a1 Col5a2 Col6a1 Col6a2 Col6a3 Col8a1 Colec11
Coq2 Coq7 Coro1a Cotl1 Cpxm1 Cpz Crim1 Crip1 Crispld2 Csf2rb Csf3r Csrp1 Cst7 Cstb Cthrc1 Ctps1 Ctsk Ctss Cttnbp2nl Cx3cr1 Cxcl14 Cxcl16 Cxcr4 Cyb561 Cyba
Cybb Cybc1 Cygb Cyp1b1 Cyp7a1 Cyrib Cysltr1 Cytip Cyth4 Dagla Dapp1 Dbn1 Dbndd2 Dck Dcn Ddah1 Ddit4l Dgkz Dglucy Dipk1c Dkk3 Dlgap5 Dmpk Dnah1 Dock10
Dock11 Dock2 Dock8 Dop1b Dpep2 Dpep3 Dppa5a Dpt Dram1 Dtx3 Dtymk Duox1 Dusp2 Dync2li1 Dynll1 E2f1 Eeig1 Efemp2 Egr2 Ehbp1l1 Ehd1 Ehd2 Ehd4 Eid1 Eid2
Eif2d Eif6 Elane Elf4 Elmo1 Emilin1 Emilin2 Emp1 Emp3 Enc1 Endod1 Entpd1 Entpd2 Entpd5 Epha3 Ephb2 Ephx1 Epsti1 Ercc6l Ermp1 Espl1 Esyt1 Evi2a Evi2b Evl
Exoc3l4 Exoc4 F2rl1 Faap20 Fabp4 Fam107b Fam111a Fam124a Fam171b Fam180a Fam25a Fam78a Fam98b Far1 Fblim1 Fbln2 Fbln5 Fbln7 Fbn1 Fcer1g FCGR1A Fermt3 Fez2 Fgd3 Fgfr1
Fgl2 Fgr Fhl2 Fignl1 Filip1l Fitm1 Fkbp1a Flna Fmnl1 Fmo5 Fndc5 Folh1 Foxl1 Foxm1 Frk Frzb Fstl1 Fxyd5 Fyb1 Gabrb3 Gal3st4 Galk1 Galns Galnt10 Galnt3
Galnt7 Gcnt1 Gdf10 Gdf3 Gdf7 Gfpt2 Ggct Ggta1 Glipr1 Glipr2 Gltp Gnai1 Gnai2 Gngt2 Golt1b Gpat3 Gpnmb Gpr153 Gpr31 Gpr35 Gpr37l1 Gpr39 Gpr65 Gpr82 Gprasp3
Gprc5b Gpsm3 Gpx3 Gpx4 Gpx7 Gramd1b Grhl1 Gria4 Grk2 Gsn Gss Gusb Gxylt2 Gyg1 Gzmk Hacd4 Haspin Haus8 Havcr2 Hck Hcls1 Hexa Hey1 Hk2 HLA-DMA
HLA-DQA1 Hmgb3 Hmgn2 Hmmr Hprt1 Hpse Hs6st2 Hsd17b11 Hsd17b4 Hsd17b6 Hsdl2 Hspb1 Htra3 Icam1 Ier5 IFI27L2 Ifi30 Ifngr1 Ift122 Igfbp7 Igsf6 Ikbip Il10ra Il10rb Il18bp
Il21r Il27ra Il2rg Incenp Inip Inpp5d Insyn1 Intu Iqgap1 Iqgap3 Iqsec1 Irag1 Irak3 Irf8 Itgae Itgal Itgam Itgax Itgb2 Itgbl1 Itm2c Itpripl2 Izumo1r Jak3 Jpt1
Kbtbd11 Kcnab2 Kcne3 Kctd17 Kif18b Mpp1 Kif21b Kif22 Kif26b Kif2c KIF4A Kifc3 Knl1 Kntc1 Krt18 Krt28 Krt8 Lamb3 Laptm4b Laptm5 Lbh Lcn2 Lcp2 Lgals1 Lgals3
Lgmn Lhfpl1 Limk1 Lox Loxl1 Lpcat2 Lpl Lpxn Lrmda Lrp11 Lrrc25 Lsp1 Lst1 Ltbp3 Lum Ly6d Ly86 Ly9 Lynx1 Lyplal1 Maged2 Manba Map2 Map4k1 Marchf1
Marcks Marcksl1 Matk Matn2 Mcm2 Mcm3 Mcm4 Mcm5 Mcm6 Mcub Mdk Mefv Melk Meltf Metrnl Mfge8 Mical1 Micu1 Micu2 Mki67 Mlkl Mlst8 Mmp12 Mmp13 Mmp2
MMP23B Mmp24 Mmp25 Mmp27 Mmp8 Mogat1 Morc3 Mpdu1 Mrc2 Ms4a4a Ms4a7 Msn Msra Mag Psap Mthfd1l Mvb12b Mvp Mxra8 Myadm Mycbp2 Myh10 Myh9 Myl12b Myl6
Myo1c Myo1f Myo1g Myo5a Myo7b Myo9b Myof Naaa Nabp1 Nagk Nap1l1 Napsa Nat8l Ncapg Ncaph Ncf1 Ncf2 Ncf4 Nckap1l Nckipsd Necap2 Nedd9 Nenf Nes Neurl3
Nfkbie Nfkbiz Nfya Niban1 Nid1 Nipa1 Nlrc4 Nlrp3 Nop58 Npdc1 Nphp1 Nrros Nt5c3b Ntrk2 Nucb2 Nudt18 Nudt5 Nuf2 Nup93 Nusap1 Odc1 Olfml2b Olfml3 Omd Orai2
Osbpl3 Osgin2 Ost4 Otulinl Oxct1 P2ry13 P2ry6 P3h3 Pacc1 Pak1ip1 Pakap Pamr1 Panx1 Parvg Pax8 Pbk Pclaf Pcolce Pcsk6 Pdcd1 Pde1a Pde4a Pdgfa Pdgfb Pdgfra
Pdgfrb Pdlim1 Pdlim2 Pea15a Pef1 Pepd Pfkfb3 Pgap6 Pgm3 Phlda3 Phldb1 Picalm Piezo1 Pik3cd Pik3cg Pik3r5 Pip4k2a Pisd Pitpnm1 Pkia Pkm Pkmyt1 Pak1 Pkp1 Pla2g6
Pla2g7 Plac8 Plat Plau Plcg2 Pld3 Pld4 Plek Plekha1 Plekhm2 Plekho1 Plekho2 Plin4 Plk1 Plk4 Plod2 Pls1 Plxdc2 Podn Pole Postn Pou6f1 Pparg Ppfia4 Ppic
Ppl Ppm1h Ppp1r18 Ppp1r9b Ppt1 Prc1 Prcp Prdm1 Prex1 Mbp Prkab2 Prkar2b Prkcd Procr Prrg4 Prune1 Psd4 Psmd8 Pstpip1 Ptafr Ptger4 Ptgfrn Ptgir Ptpn1 Ptpn7
Ptprc Ptpro Pwwp2b Pxylp1 Pyroxd2 Rab31 Rab3il1 Rab7b Rab8b Rac2 Racgap1 Rad51b Rap2b Rasa4 Rasal3 Rbl1 Rcan1 Rcan2 Rcn3 Reep5 Rer1 Rfc2 Rgma Rgs1 Rgs10
Rgs19 Rgs2 Rhbdd2 Rhbdf1 Rhoc Rhoh Rhoj Ripor2 Rnf135 Rnf145 Rnf150 Robo2 Rps19 Rsu1 Rtkn Rtl5 Rufy4 Runx1 Runx2 Runx3 S100a10 S100a11 S100a4 S100a6 Sack1a
Sash3 Scamp5 Cd36 Scn9a Scube1 Sdcbp Sdcbp2 Selenof Selenon Selplg Sema4d Sema5b Sla Serinc2 Serpinh1 Spp1 Sh2d2a Sh3bgrl2 Sh3bgrl3 Sh3bp1 Sh3bp2 Sh3bp4 Sh3kbp1 Sh3pxd2b Shc2
Sirpa Skap2 Slamf6 Slamf7 Slamf9 Slc10a3 Slc11a1 Slc12a4 Slc13a5 Slc15a3 Slc16a3 Slc1a5 Slc22a3 Slc24a3 Slc25a10 Gda Slc25a4 Slc29a3 Slc37a2 Slc38a1 Slc39a11 Slc39a4 Slc48a1 Slc66a3 Slc6a7
Slc6a8 Slc7a6 Slc7a8 Lat2 Slc8a1 Slx4 Smoc2 Smox Smpd3 Sms Snai1 Snx20 Snx5 Soat1 Sowahc Sox4 Spag5 Sparc Spats2l Spdl1 Specc1 Spi1 Spink1 Spmip2 Spon2 Sptlc2
Srgn Srpx Srpx2 Ssbp4 Ssc5d St6galnac4 St8sia4 Stambpl1 Steap4 Stimate Sting1 Stk10 Stk39 Stmn1 Stradb Stx3 Susd2 Svep1 Syk Synj2 Synm Synpo Syt12 Sytl2 Tacstd2
Taf1c Tafa5 Tagln2 Tax1bp3 Tbc1d1 Tbc1d9 Tcf21 Tchp Tes Tgfb3 Tgfbi Tgfbr2 Tgm2 Thbs2 Them6 Themis Thnsl1 Ticam2 Tifab Timp1 Timp2 Tlr1 Tlr2 Tlr7 Tlr8
Tlr9 Tm4sf4 Tm6sf1 Tmcc3 Tmem106a Tmem119 Tmem120a Tmem130 Tmem132a Tmem134 Tmem176a Tmem176b Tmem231 Tmem268 Tmem43 Tmem45a Tmem65 Tmem71 Tmem98 Tmsb10 Tmsb4x Tnc Tnf Tnfaip3 Tnfaip8
Tnfaip8l2 Tnfrsf19 Tnip1 Top2a Tor3a Tor4a Tpd52 Tpm1 Tpm2 Tpm3 Tpm4 Tppp3 Tpx2 Traf1 Traf3 Trak2 Trappc6a Treh Trem2 Treml2 Trim47 Trim59 Troap Trpv2 Tspan3
Tspan4 Ttc39a Ttyh3 Tuba1a Tuba8 Tubb6 Twf2 Txn1 Tyrobp Uap1l1 Ubash3b Ubd Ube2c Ucp2 Ucp3 Uhrf1 Unc13d Unc5b Unc93b1 Uqcc2 Usp20 Vasp Vav1 Vcam1 Vim
Vopp1 Vsir Vxn Was Wdhd1 Wdr1 Wnt5a Wtip Xylt1 Ywhah Zbtb4 Zbtb47 Zc2hc1a Zfand2a Zfp423 Zmat3

Down-regulated or lower (1521):
Fgd6, Zfp771, Sephs2, Epg5, Txnrd2, Pex7, Repin1, Epas1, Dennd1a, Maf1, Pum2, Sned1, C8g, Hinfp, Lpin1, Atp5mf, Dlg1, Retreg2, Aup1, Nsdhl, Cdc50b, Mia3, Ass1, Sigirr, Mycl,
Chuk, Rfx4, Crip2, Tfap4, Crebbp, Hjv, Cdk2, Ada, Etf1, Hmgcs1, Uqcrc1, Eefsec, Apoh, Arih1, Maob, Angptl6, Wdtc1, Naca, Hmgcs2, Pskh1, Rsrp1, Nab2, Ralgapa2, Arhgef11, Mat1a,
Qdpr, Zfyve19, Kcnab2, Glra3, Pten, Tcp11l2, Prodh, Ece1, Bckdha, Hsbp1l1, Fbrsl1, Klhl2, Oxct1, Pde2a, Ctsa, Bcl7a, Rps2, Mvk, Hnf4a, Bhmt2, Zzef1, Smoc1, Pgrmc2, Bmf, Ccng2,
Lin28b, Zfand2b, Irf6, Plk3, CIST1, Hoga1, Odad3, Zkscan1, Flt1, Nit2, Smad4, Prodh2, Camk1d, Anp32a, Acot12, Mrpl9, Tmem94, Gls2, Slc4a9, Hnf1a, Adra1b, Lin7a, Smim1, Galm, Plxnb2,
Stard7, Tmem97, Ap4m1, Sgsm1, Ppp4r3a, Slco2b1, Lipc, Wac, Pygl, Hp1bp3, Tmem278, Mavs, Abhd14b, H2az2, Slc38a4, Ndufb8, Kng1, Usp3, Nrbp2, Ep400, Ifnar2, Slc19a2, Ube3b, Slc39a14, Gba2,
Pik3ca, Tmem144, Tspan7, Lmbrd2, Pdpk1, Ca5a, Klhl24, Grb14, Tinagl1, Pter, Wwox, Zfyve1, Csrnp1, Lhx9, Frs2, Mtmr14, Slc39a8, Maoa, Pccb, Nrg3, Arsg, Npr1, Dlg3, Elovl2, Ell,
Pstpip2, Lrpap1, Snrnp48, Fxyd1, Ahcy, Ypel2, Mia2, Arhgef15, Brap, Nfix, Apof, Aqp8, Slc46a1, Hapstr1, Pdk2, Apoa5, Sco2, Tlk1, Klf11, Prpf6, Tet3, Plxnc1, Hao1, Zcchc14, Ypel3,
Setdb1, Scamp1, Fbxl20, Vipr1, Pah, Mtarc2, Fbxo31, Amfr, Abcc6, Nxpe2, Pla1a, Atrnl1, Cul3, Mfn1, Gphn, Hspa9, Ctns, Chchd3, Fn3k, Pde6h, Slc10a5, Os9, Pcyt2, Plpp1, Phaf1,
Rbfa, Gramd2b, Zfp524, Lrrc3, Slc25a46, Sgms2, Ppp6r3, Cox7c, Cdo1, Stag2, Luc7l2, Slc49a4, Rdh11, Btbd2, Pdcd6ip, Lzts3, Jade1, Uqcrh, WASHC2C, Wrnip1, Zg16, Tmprss6, Smap2, Nsd3, Ca1,
Peli3, Slc25a42, Sin3a, Agfg2, Adipor1, Ctdsp1, Irf3, Sult1a1, Ggnbp2, Sar1b, Tmem11, Grm8, Ak3, Rnf4, SLCO1B3, Dhcr7, Trib3, Klhdc3, Actr8, Dhh, Zfpm1, Chac2, Napa, Leap2, Sepsecs,
Map2k5, Ftcd, Ndfip1, Pias2, Topors, Irx3, Syt1, Thap7, Cs, Rabggtb, Abhd18, Dhtkd1, Tgfbr3, Mief1, Gchfr, Hmbox1, Plxnb1, Tmem252, Itpr2, Pyurf, Tcf7l1, Dnajb12, Lifr, Rbfox2, Ppp2r5a,
Uqcrfs1, Sdc2, Nadsyn1, Slc22a15, Grpel2, Hnrnpul1, Rab5b, Klf7, Rbp4, Hsd11b1, Slc25a23, Scnn1a, Eef2, Phlpp1, Tecr, Rfc5, Agxt, Cant1, Nop53, Phf7, Paip2b, Tek, Gstz1, Tardbp, Ankrd31,
Rpl3, Ulk1, Josd1, Pgm5, Adrb3, Tec, Atp5mc3, Card6, Rilp, Dntt, Tab2, Nrn1, Ccdc47, Atg14, Maml1, Pmvk, Pclo, Zfp598, Abtb1, Arih2, Enpp1, Ndufaf6, Dyrk1b, Tbc1d10a, Fbxo21,
Ciao1, Gpatch8, Susd4, Col18a1, Ipo7, Msh3, Cluh, Aldh8a1, Adgrf1, Vps37a, Kif1b, Utp3, Atg2b, Nectin1, Kdm6b, Tmem131l, Slc26a4, Arl5a, Lpar2, Pdzk1ip1, Thoc5, Fgg, Mnt, Slc17a8, Plg,
Eif3a, Rassf6, Gm2a, Peli2, Pnrc1, Plpbp, Usp32, Zfyve26, Afm, Idh1, Ddi2, Parp6, Kcnk10, Smc3, Cebpa, Phyhd1, Prr16, Foxk1, Wipf2, Arhgef10l, Slc8b1, Setd3, Deptor, Oxa1l, Igf1,
Cggbp1, Stk11, Tmem203, Ppip5k2, Znrf1, Sub1, Sdc4, Sytl1, Atp5pd, Homer2, Frmd4b, Atg9a, Lrit1, Gjb2, Cldn20, Stab2, Kxd1, Uroc1, Adprm, Gcat, Rbpms2, Zfp36l1, Sdr9c7, Taf4, Atpsckmt,
Edrf1, Vip, Ulk2, Gabbr2, Habp2, Apoa1, Larp1, Nadk2, Rnf214, Msrb1, Tm2d2, Pank1, Supt3, Phf3, Cyb5b, St6galnac6, Klf9, Hus1, Pecr, Trim33, Sfswap, Etnppl, Tom1, Cfap68, Fam117b,
Cdc50a, Tor1aip2, Sltm, Slc25a3, Psmd3, Oit3, Ssbp3, Ddt, Fermt2, Tymp, Mn1, Kynu, Tmem63a, Chrnb2, Rasgrp3, Rora, Slc17a1, Fchsd2, Fabp5, Apoa2, Oaz1, Pon1, Lrit2, Capn10, Hpn,
Klkb1, Pcdh20, N4bp2l1, Lgals9, Zfp507, H6pd, Uck2, Alox12, Pcyt1a, Lsm10, Esrrb, Cpsf4, Avpr1a, Ndst1, Ireb2, Syde2, Tnik, Tmem25, Mrnip, Slc2a8, Rnf2, Syp, Sod1, Fgb, Ehbp1,
Ahcyl1, Ubn1, Glo1, Eif4ebp2, Slc66a1, Macrod1, Atp5mc1, Piezo2, Paox, Afmid, Qprt, Atf6, Trpc6, Cdc42ep4, Zfand4, Mpnd, Pipox, Azgp1, Slc25a34, Prss55, Hs6st1, Carhsp1, Ndrg2, Klb, Pim3,
Pklr, Slc25a28, Pcbp2, Rnf103, Hacl1, R3hdm2, ZNF395, Nfkbil1, Acad8, Ube2i, Srebf2, Cdh2, Thap4, Kin, Cwf19l1, Ilkap, Adgrl4, Vdac1, Nqo2, Adgrf5, Masp2, Evi5, Foxo3, Mdh1, Atoh8,
Ebp, Plekhg5, Tars3, Ephb4, Spag7, Cacna1d, Zap70, Polr3g, Baiap2l1, Smurf1, Bmp6, Cyp8b1, Eif5, Ndufab1, Ndufb5, Ncstn, Vps26b, Smad9, Atp2b2, Slc38a3, Cobll1, Sucla2, Sorbs3, Slc2a12, Cldn12,
Galt, Echdc1, Cyp4b1, Ptbp2, Sdhd, Kit, Serpinc1, Ext2, S100pbp, Iqgap2, Pithd1, Cdc37l1, Cyb5r3, Yipf4, Fras1, Prr14, Myo1b, Mims2, Hrg, Mmab, Rufy3, Fyco1, Aspg, Dlgap1, Helz, Aldh16a1,
Fgfr4, Atf1, Dvl2, Hebp1, Upb1, Spata13, Cdk8, Ube4b, Gpam, Rab11fip4, Fbxo38, Atp5po, Slc60a1, Slc31a1, Mgat1, Il18, Polg, Rdx, Ticam1, Cpeb2, Smad7, Hmgn5, Clcn6, Pdp2, Cdc14b,
A1bg, Setdb2, Fars2, St6gal1, Sirt2, Mpv17l, Eva1a, Lhfpl2, Wasl, Ogdh, Gas2, Rnf128, Adipor2, Lactb2, Pck1, Thnsl2, Nox4, ADH1C, Tent4b, Glp2r, Pfkm, Necab1, Hps4, Pcbd1, Fnip2,
Ubac2, Akt1s1, Ttr, Opa1, Trhde, Ric1, Fam91a1, Stau1, Apom, Idi1, Neurl2, Tmem106b, Prxl2c, Cyyr1, Lcat, Nfx1, Apoc4, Me3, Ppargc1b, Sec24a, ZNF483, Socs7, Ift46, Ddrgk1, Prkcz,
Uqcrb, Zfhx4, Crkl, Tspan9, Zcchc24, Hbp1, Herpud1, Serbp1, Clock, Cyp51, Arfgef2, Tollip, Map7, Agmat, Sdhb, Rbm47, Suz12, Dpy19l4, Tulp2, Fau, Pard3, Rab5if, Hnrnpu, Mrgpre, Med12,
Tmem259, Nfe2l1, Zhx3, Atxn2, Txnrd3, Zfp318, Prpf8, Dhx40, Bend7, Atad1, Phb2, Gapvd1, Hdc, Heca, Bola1, Cox7b, Tm7sf2, Mtx3, Tns2, Stxbp5, Dpp4, Rad51d, Fah, Aldh5a1, Mapda, Vegfa,
Cdc40, H1f0, B4galnt1, Enpep, Lypla1, Mon2, Shoc2, Rcbtb1, Kdm3a, Chrna4, Gnal, Amt, Sucnr1, Smc5, ZNF358, Slc25a1, Efna1, Tesk2, Cisd1, Serpinf2, Zscan25, Atf2, Klhl21, Cask, Kcmf1,
Cnnm3, Fbxl3, Rmnd5a, Chp1, Cela2a, Sidt2, Acrv1, Cnbp, Cadm4, F10, Tprkb, Map1lc3b, Cnppd1, Gne, Fga, Tst, Gc, Sos1, Rfx7, Clcc1, Atp5me, Pde8a, Nr5a2, Depdc5, Jmy,
Prlr, Lrpprc, Acly, Cxxc5, Lurap1l, Selenok, Ppargc1a, Scrn2, Scap, Atg3, Vtn, Wapl, Ubxn7, Pttg1, Acot7, Ecpas, Tmem59, Snx21, Cldn14, Atf5, Cela1, Lrp2bp, Zkscan17, Porcn, Maf,
Itprid2, Sgpl1, Klhl3, Npc1, Apcs, Pcdh12, Sh3d19, Fn1, Cth, Fads1, Lss, Dyrk2, Dnajc22, Uqcrq, Kat2b, Tspan12, Acsl1, Bbc3, Adnp2, Atl3, Ank, Tmem238, Exoc3l2, Eea1, Slc43a1,
2900026A02Rik, Ogfrl1, Arhgap12, Slf2, Arrdc3, Hgsnat, Aldoc, Msi2, Ggact, Ipmk, Pard3b, Selenoo, Zc3h6, Ttll10, Pgm1, Fam98c, Tpbgl, Irs2, Slc19a1, Cox7a2, Mrs2, Slc23a2, Hmgcr, Micos13, Cfap20,
Dmac2, Fxr1, Acss2, Cnot1, Ergic2, Kansl3, Glce, Igfbp4, Id2, Tom1l2, Aldh4a1, Mcoln1, Extl1, Cry2, Kyat1, Sc5d, Wdr91, Ptprf, Mapk6, Bcat2, Tomm70a, Hgd, Cflar, Rida, Mbl2,
Nr1h2, Arhgap42, Acadsb, Exoc3l, Mblac2, Fzd8, Atraid, Ranbp10, Cops2, Hipk1, Plekhg3, Gpc4, Sun1, Nit1, Cyp2r1, Or51b4, Tnfaip8l1, Itih1, Anpep, Map3k11, Nfatc3, Lgr4, Chchd10, Rab21, Ndufb10,
Twnk, Prkd3, Tmco6, Dhdh, Msmo1, Sap130, Gabarapl1, Abat, Spsb2, C2cd2l, Crb3, Rprd2, Kptn, Araf, Hgfac, Sema4a, Cables2, Pheta1, Plpp6, Adh5, Dgkq, Ttc39b, Styk1, Madd, Asl,
ZNF707, Wdr26, Gamt, Cldn3, Pglyrp2, Xiap, Angptl3, Zdhhc9, Elk1, Sgpp2, Tert, Ccni, Slc16a11, Dennd2c, Sat2, Slc38a2, Stk4, F8, Brf1, Shf, Dact2, Pitx3, Cpn2, Bmp1, ZNF169, Echs1,
Fbxo8, Samd8, Cbs, Acp3, Irf2bp2, Stat5b, Zfp654, Pitpnb, Ei24, Ppp3ca, Cdkn2aip, Me1, Smlr1, Igfals, Nfe2, Pm20d1, Tmem131, F12, Thrap3, Lmbr1l, Hectd3, Golim4, Fzd5, Oser1, Ldlr,
Id4, Ghrl, Kcnn2, Xrcc1, Chchd7, Sik3, Foxn3, Dct, Otc, ZNF221, Sppl3, Sil1, Carm1, Mtfr1, F7, Zyg11b, Calr3, Nr1h4, Mcc, Ackr5, Xpo7, Man1a2, Gaa, Cimip3, Epc2,
Ppm1b, Grsf1, Pik3r4, Sesn1, Cntfr, Tmem256, Rnf111, Asgr2, Zkscan14, Svip, Mef2d, Tial1, Crtc2, Tnrc6a, Ccnk, Tmem254, Brd3, Tspear, Ccdc141, Pigr, Slc38a7, Derl2, Snx33, Cldn1, Slc3a1,
Tent5a, Mtch2, Mvd, Phactr4, Disp2, Tead3, Kank1, Snrnp200, Srrm4, Retreg1, Sntb1, Pex16, Apeh, Suds3, Ndufb9, Zfp652, Prkaca, Ptprk, Acp6, Fmn1, Faah, Nelfe, Cnnm2, Gas1, Mtfp1,
Pcgf3, Mob3b, Wfdc1, Zpr1, Bri3bp, Eif4b, Furin, Pxmp2, Atp5f1c, Mllt10, Ca12, Nav2, C1rl, P2ry4, SLC35E2B, Rhou, Pias4, Acsl5, Rbm20, Endog, Erbb3, Hcn4, Apoc3, Foxo4, Psmd9,
Yy1, Garin2, Rassf5, Gpx6, Zranb1, Bco1, Pced1a, Prdx4, Cyp27a1, Ier2, Phka2, Bbox1, Dazap2, Arhgap23, Prkag2, Ackr4, Rab3gap1, Sun2, Ecm1, Ric3, Gid4, Gigyf1, Taok3, Ctsl, Coa5,
Got1, Txndc15, Pemt, Mta1, Gpld1, Emc10, Sp1, Scpep1, Dlat, Cul4a, Fads6, Rxrb, Stard4, Nfyb, Tshz1, Fam20a, Acy1, Dcaf1, Tom1l1, Abhd17c, Thrb, Reck, Man1a, Usp53, Tbc1d17,
Pink1, Cd164, Aadac, Tmem170b, Vegfb, Agt, Pdcd4, Zfp36l2, Rbl2, Gypc, Idh3b, Cd82, Hdac6, Ino80, Brd10, Camk2n1, Ubr4, Nrp2, Casp3, Eef1a1, Slc2a5, Psen2, Plekhf1, Dsg2, Rab3b,
Tshz2, Dgcr2, Mospd2, Cand1, Itch, Leng1, Pdk1, Gpank1, Fbxo9, Pde6c, Llgl2, Slc25a11, Tmem266, Smim13, Fam234b, Upf3b, Crebl2, Acacb, Ube2r2, Fhip2a, Adi1, Tmprss9, Pcdh1, Gucd1, Atxn7l3b,
C8b, C2cd2, Ctsf, Alb, Atp5pf, Pxmp4, Serpind1, Pde4c, Ptprb, Pcmtd1, Enpp3, Atp7b, Haao, Men1, Rbm33, Arhgap26, Mpc2, Lsr, Dhrs3, Lrtm1, Alg11, Dnase1l3, Klhdc7b, Mocs2, Dolpp1,
Sertad2, Tmem163, Mip, Scly, Dmgdh, Insig1, Il6ra, Aldh9a1, Tnks2, Ankzf1, Chkb, Acbd6, Rcl1, Bfar, Cdip1, Il1rap, Bco2, Ip6k1, Atp6v0a1, Cbx2, Fam8a1, Rnf169, Arhgef37, Fgfr2, Ndst2,
Serpinf1, Ap3b1, Clec4g, Cntn1, Exph5, Aqp1, Hectd1, Prickle1, Sigmar1, Zbtb39, Pcdha6, Fuom, Lamp2, Fam149a, Calcrl, Wbp2, Atp5pb, Ptms, Ivd, Elk4, Slc27a5, Gtf2ird2, Fam120a, Frat1, Zfp467,
Ripk1, Gldc, Bag4, CES3, Akap1, Rec8, Rab3ip, Fbp1, Zfp667, Gnmt, Dixdc1, Setd1b, Mafg, Reps1, Rhobtb3, Hint2, Zfand3, Proc, Ubr3, Lrig3, Masp1, Rps27a, Gjb1, Rcor3, Sec16b,
Cbfa2t2, Tlcd1, Bmp2, Foxp1, Mettl27, Eif3h, Ube2g1, Kif1c, Golga2, Tmx4, Cenatac, Dpy19l3, Bace1, Ap5s1, Shpk, Urad, Mpst, Chic1, Dym, Hal, Ube2h, Ptch1, Ankrd33b, Ncoa2, Wbp1l,
Ccl27a, Rassf8, Mthfd1, Hlcs, Fdps, Rnf167, Got2, Adck2, Grb7, Myo1e, Atg2a, Bnip1, Pih1d1, Fech, Chrne, Dazap1, Tbc1d9b, Slc17a2, Srsf5, Casd1, Tmbim6, Usf2, Cyp39a1, Tyw5, Hagh,
Inpp4a, Ndufa6, Fto, Bphl, Taf15, Kdr, Herpud2, Kcnb1, Hpd, Osbpl1a, Srgap3, Tiparp, Ehd3, Csnk1g2, Kidins220, Stard13, Cbx7, L2hgdh, Cyp17a1, Syt3, Ndufv2, Cabp5, Cyp46a1, Adk, Srrm2,
Mgam, Sirt3, Smim36, Gpbp1, Acbd5, Inpp5b, Ube2b, Akr7a5, Raf1, Slc25a15, Arl5b, Cpne5, Cox6c, Eif3f, Slc20a2, Ormdl1, Naprt, Atf7, Insr, Oaf, Aldh1l1, Cep152, Vwce, Atrn, Rnf149,
Dhx36, Elp4, Ing2, Nbr1, ZNF444, Qrich1, Coq10a, Ppdpf, Cpeb4, Cldn5, Flcn, Cnpy2, Slc46a3, Atp5f1b, Lap3, Casp9, Nxt2, Nudt7, Pkdrej, Mtmr3, Pttg1ip, Hdgf, Cimap1b, Sqle, Desi1,
Slc13a2, Mxd4, Zbtb48, Cpn1, Dcaf8, Rp9, Eny2, Col13a1, Alkbh5, Cps1, Zfp385b, Dpyd, Zscan26, Slc29a1, Itih2, Ptbp1, Harbi1, Proz, Hbs1l, Helb, Avl9, Atp13a3, Scrn3, Iqcb1, Pmf1,
S100a1, Ca8, Ercc5, Vrk1, Rnf14, Rnf13, Hecw2, Pcsk9, Gcnt4, Ndufs2, Atp5f1a, Ptprt, Slc10a1, Mreg, Mepce, Slc8a3, Wdr81, Tsc1, Ctsh, Gpr137c, Map3k21, Dnase2b, Arl4a, Zfp622, Naga,
Tmem127, Ubr2, Btd, Smg6, Pigx, Cecr2, Arhgap35, Emc7, Brip1, Plpp3, Hhip, Lrp5, Retsat, Chic2, Gabpa, Sptbn2, Bcl2l2, Gns, Mr1, Fdx1, Shmt1, Galc, Rad21, Ndufb11, Fdft1,
Nipsnap1, Aspdh, Thtpa, Cmtm8, Rpain, Adnp, Trim23, Abcb11, Ropn1l, Rab17, Tfr2, Hsd17b7, Ubxn1, Hectd4, Ttc36, Pik3c2g, Zbtb43, Sdf4, Khnyn, Kcnb2, Dbt, Neurl1a, Acvr2a, Tent5c, Retreg3,
Junb, Tmem86b, Crybg3, fh, Colec10, Aldh6a1, Dclk3, Prcc, Ankef1, Mkrn2, Prkce, Adcy9, F13b, Gipc3, Yes1, Gckr, Lrrc58, Nhsl3, Nr2c1, Tnr, Ss18l1, Mcu, Amdhd1, Pou2af2, Acvr2b,
Ppp1r15a, Slco2a1, Erg28, Tmem183a, Uqcc6, Clk4, Phf1, Nedd1, Cox5b, Mov10, Ell2, Nr1d1, Arrdc2, Sf1, Add2, Iah1, Tspan31, Spata2l

Gene set: GSE129389 0 V 4 TROPIFEXOR MOUSE
Study: GSE129389
